Organism: Homo sapiens
Source: Harmonizome dataset LINCS L1000 CMAP CRISPR Knockout Consensus Signatures
Set type: gene perturbation
Association: gene-gene associations by differential expression of gene A following perturbation of gene B
Measurement: gene expression by L1000 assay

Increased expression (250):
TM4SF1, AKAP12, THBS4, UCHL1, PEG10, AZGP1, PLAAT3, HSPA1A, MGP, LGALS3BP, GNA11, CDH2, GNG11, NEFH, DLK1, CLGN, GPC3, IFI44L, DHRS2, WWTR1, APOD, MLLT11, CITED1, SRPX, PEG3,
COL9A3, TSPAN8, PTN, FOSB, OGN, PIP, NAV3, GOLGA8A, ZBTB18, NFIB, ANK2, IFI44, SFRP4, ANKRD11, ANXA3, SOX9, LIMCH1, BST2, COL16A1, SGCE, CNN3, SLC16A4, PDGFRL, ACSL3, CRYAB,
NAV2, ADGRL2, IFRD1, IL6ST, PLK2, AGR2, ELOVL5, SPRY2, NIBAN1, LYPD1, PITX3, BRD4, DCN, SCG5, OXTR, NR2F1, KRT18, BHLHE41, ZFPM2, MET, ZEB1, PALMD, CDKN1A, SFRP1, G0S2,
GAREM1, IFI6, SPEN, PIGB, CCL4, SMC1A, SYNM, MYO6, CSGALNACT1, FUT8, COL1A2, DDR2, TOMM34, NR3C1, GNG12, ALDH1A2, DNAJB6, CPM, TNFAIP8, ALOX5AP, DUSP6, HMOX1, DMD, LUM, ARHGAP29,
BTG1, STK10, RRAGD, TRIO, MTF2, MBNL2, EOLA2, LAMA2, RGS5, HERC5, DGKD, QKI, PLAT, MYOF, DDAH1, COL14A1, KDELR3, EIF5B, REEP1, ROBO1, ARG2, ASNS, SORBS1, ACSL1, MEIS2,
TENT5A, ARID4A, MATN2, KDM6A, TTC39A, MAPKBP1, CILP, GAB2, CKM, CXCL8, SMS, UBR4, ABCC4, CYP4B1, LGALS8, SLIT2, PLOD1, SPINK1, PLA1A, CCL2, EOLA1, JMJD1C, GSDME, FNBP1, GPM6B,
LAMB1, CTH, ALAS1, APBB2, ATF3, PDLIM4, CRISPLD2, CTSG, TARP, COL3A1, GLS, LRRC8D, CFB, CXCL2, JAM3, CTSZ, RAB4A, CIDEC, TBC1D8, FGFR1, TFPI2, COL9A2, TNFAIP3, PPP1R15A, FOLR1,
FBLN1, KDM3A, LRRC17, DKK1, TPM2, PKIA, GRAMD1B, AP1S2, NID1, SOBP, SUCO, PIR, DNMBP, DDIT3, IFIT1, TMED5, SLC38A1, BRD2, NRIP3, PLIN2, RERE, SVIL, DPP4, MYBPC1, SLC22A3,
AXL, NGFR, PDE10A, IL17B, MGLL, NR2F2, TRIB3, TNS1, EGR2, PRKD1, LGR4, SPRY1, TMEM135, MAGED2, PELO, FHOD3, TNNC2, CHD7, LTBP2, CEP170, BIRC3, APOA1, KIF5B, RGS1, DYNC1LI2,
CAV2, BDNF, SRGN, SOAT1, SETBP1, FNBP1L, VLDLR, ID4, DACH1, GPATCH8, PJA1, XIC, TBL1X, PENK, PBX3, ANKRD10, OSBPL9, TCEAL9, PHLDA1, MAP1B, GPR183, NFIC, DDX3X, POLR2D, STAG2

Decreased expression (250):
KDM5D, S100A8, SDC1, SELENOP, CDCA4, EIF1AY, KRT6A, MMP9, SPRR1B, MAP7, RAB25, RPS4Y1, LEFTY1, CXCL14, S100A9, SELENBP1, SLC39A8, ZMYM2, PPBP, AQP3, PRDX2, CA2, FGFR3, KRT6B, TMEM176B,
PI3, DSG3, IGFBP2, GREM1, CLDN7, IKBKE, CDC20, DDX3Y, COG2, MS4A1, TSPAN13, CA12, CAMK2N1, PKP1, BANK1, SATB2, ID1, HBD, MUC2, MBOAT2, ZFP36L2, ESR1, SDC2, SLC6A14, LMO3,
CLCA4, OLFM1, NPIPB3, NRGN, KRT13, ANGPT1, USP9Y, VSNL1, ESRP1, TOR3A, NELL2, DNASE1L3, MPHOSPH8, S100A14, ADH1C, KRT5, UGT2B17, CENPE, CIAO3, CYP2A6, CYP26A1, GRB7, CLCA1, MUC4, ADM,
CYP1A2, FMO3, AHNAK2, THY1, FZD5, SERPINB5, MRPL57, SUMO3, PRKD3, PPP3CA, CLCA2, SPRR1A, NEBL, NOX1, SEL1L3, BMP7, LYPD3, MAFB, HSD17B6, IFITM1, SPRR3, ST6GAL1, SERPINB3, GPR37, GINS1,
TPST2, F12, HMBS, ITM2C, CALB1, L1TD1, GNAS, CEACAM5, PLTP, TUBB2A, MUC5B, VEGFA, ARNT2, UNG, YTHDF1, BAMBI, CCT8, TRMT2B, GLRX5, PWP1, HLA-DRB1, CEMIP, RUBCNL, MMP10, TRAF5,
SPINK4, NPR3, PCSK1, AHSP, SLC2A4RG, JCHAIN, TAL1, IRF6, SH3YL1, THOC7, RASGRP1, RNF125, RBM8A, SKAP2, RNH1, MCOLN1, HSPD1, AQP4, PIP5K1B, HLA-DQA1, TBXA2R, BLNK, OAZ2, PALLD, HLA-DOB,
MAL, DSC2, TMPRSS4, CD40, OSBPL3, CYB561, ALDH5A1, CRYBG1, AKT1, SAP18, TFR2, RPS6KA1, QRSL1, RRP7A, ZW10, CXADR, PTPRO, SORD, NT5DC2, SLC25A11, PKP3, GRWD1, ANOS1, SHROOM2, TMEM176A,
CHST15, ATP6V1A, RHCG, AQP1, BBOX1, EIF2AK2, NDRG2, SERPING1, MIPEP, CRHBP, FAM3C, ZNF395, RGS10, EHF, IMPA2, DUSP3, ST14, HSPA2, RHOH, S100A10, HTRA1, SLC4A1, BLVRB, EPHA1, CDH1,
MYBL1, IVNS1ABP, ESD, CP, XPO7, PRKCB, FXYD3, NUSAP1, FECH, UBE2G2, PLPBP, HMGCR, NPY1R, DSP, HSD11B2, VOPP1, PTPRZ1, PLK1, RUNX3, IMPDH2, GRIA2, MYO1D, HYAL1, EEF1A2, ASMTL,
TCTN2, CLDN8, GNA14, THBS2, GNLY, OPHN1, GZMK, SPR, CRELD2, CYP4A11, SKP2, GSTO1, GALNT12, WDR7, EPB42, ACKR3, CERS2, CYP1A1, SPAG6, GTF2H3, AHCY, TMEM158, VAMP1, SERPINB4, BAALC

Gene set: AK7
adenylate kinase 7.  (NCBI Entrez Gene Database, 122481)
Link: https://ncbi.nlm.nih.gov/gene/122481
